Gene set: CPC007 A375 24H-fu jmbii127b-10.0
Species: Homo sapiens
Database: Enrichr library LINCS L1000 Chem Pert
Set type: genes differentially expressed after treatment with a drug or compound
Resource: https://clue.io/

Up-regulated or higher (72):
- ABHD2 (abhydrolase domain containing 2, acylglycerol lipase)
- ABI2 (abl interactor 2)
- ADAM20 (ADAM metallopeptidase domain 20)
- AFF1 (ALF transcription elongation factor 1)
- AKAP9 (A-kinase anchoring protein 9)
- AKTIP (AKT interacting protein)
- ALDH3A1 (aldehyde dehydrogenase 3 family member A1)
- ALDH3A2 (aldehyde dehydrogenase 3 family member A2)
- ALDH4A1 (aldehyde dehydrogenase 4 family member A1)
- ANKRD12 (ankyrin repeat domain 12)
- ANXA11 (annexin A11)
- ANXA2P1 (annexin A2 pseudogene 1)
- APEH (acylaminoacyl-peptide hydrolase)
- APOE (apolipoprotein E)
- ARHGAP33 (Rho GTPase activating protein 33)
- ARHGAP35 (Rho GTPase activating protein 35)
- ASAP2 (ArfGAP with SH3 domain, ankyrin repeat and PH domain 2)
- ASCL1 (achaete-scute family bHLH transcription factor 1)
- ATF1 (activating transcription factor 1)
- ATP6V1F (ATPase H+ transporting V1 subunit F)
- ATXN2L (ataxin 2 like)
- AUP1 (AUP1 lipid droplet regulating VLDL assembly factor)
- AVIL (advillin)
- BDH2 (3-hydroxybutyrate dehydrogenase 2)
- BET1 (Bet1 golgi vesicular membrane trafficking protein)
- BEX4 (brain expressed X-linked 4)
- BNC2 (basonuclin zinc finger protein 2)
- CCHCR1 (coiled-coil alpha-helical rod protein 1)
- CCND1 (cyclin D1)
- CDK10 (cyclin dependent kinase 10)
- CDKN2D (cyclin dependent kinase inhibitor 2D)
- DBH (dopamine beta-hydroxylase)
- DCAF6 (DDB1 and CUL4 associated factor 6)
- DLGAP4 (DLG associated protein 4)
- DUSP22 (dual specificity phosphatase 22)
- ECEL1 (endothelin converting enzyme like 1)
- EN1 (engrailed homeobox 1)
- EVA1B (eva-1 homolog B)
- FUT1 (fucosyltransferase 1 (H blood group))
- GJB3 (gap junction protein beta 3)
- GP2 (glycoprotein 2)
- H2BC8 (H2B clustered histone 8)
- HNRNPH3 (heterogeneous nuclear ribonucleoprotein H3)
- HUS1 (HUS1 checkpoint clamp component)
- IFT81 (intraflagellar transport 81)
- IGF1R (insulin like growth factor 1 receptor)
- IL16 (interleukin 16)
- LEPR (leptin receptor)
- LILRB3 (leukocyte immunoglobulin like receptor B3)
- LRP3 (LDL receptor related protein 3)
- MAGOHB (mago homolog B, exon junction complex subunit)
- MAP2K2 (mitogen-activated protein kinase kinase 2)
- MTMR7 (myotubularin related protein 7)
- NCR3 (natural cytotoxicity triggering receptor 3)
- NR0B1 (nuclear receptor subfamily 0 group B member 1)
- NR0B2 (nuclear receptor subfamily 0 group B member 2)
- OGFRL1 (opioid growth factor receptor like 1)
- P4HA2 (prolyl 4-hydroxylase subunit alpha 2)
- PMEPA1 (prostate transmembrane protein, androgen induced 1)
- PPCDC (phosphopantothenoylcysteine decarboxylase)
- PPFIBP2 (PPFIB scaffold protein 2)
- PPIA (peptidylprolyl isomerase A)
- PTK2B (protein tyrosine kinase 2 beta)
- RAC2 (Rac family small GTPase 2)
- SLC27A3 (solute carrier family 27 member 3)
- SMC1A (structural maintenance of chromosomes 1A)
- TANC2 (tetratricopeptide repeat, ankyrin repeat and coiled-coil containing 2)
- TP53BP1 (tumor protein p53 binding protein 1)
- ZNF148 (zinc finger protein 148)
- ZNF821 (zinc finger protein 821)
- ZNF83 (zinc finger protein 83)
- ZNF862 (zinc finger protein 862)

Down-regulated or lower (95):
- GPATCH3 (G-patch domain containing 3)
- TOP2A (DNA topoisomerase II alpha)
- COL11A1 (collagen type XI alpha 1 chain)
- TIMM17B (translocase of inner mitochondrial membrane 17B)
- ZNF768 (zinc finger protein 768)
- AAGAB (alpha and gamma adaptin binding protein)
- C2CD2 (C2 calcium dependent domain containing 2)
- DAXX (death domain associated protein)
- CACNB1 (calcium voltage-gated channel auxiliary subunit beta 1)
- RETREG2 (reticulophagy regulator family member 2)
- PUF60 (poly(U) binding splicing factor 60)
- IDH1 (isocitrate dehydrogenase (NADP(+)) 1)
- ATG3 (autophagy related 3)
- FUT9 (fucosyltransferase 9)
- CCZ1 (CCZ1 vacuolar protein trafficking and biogenesis associated)
- KRT31 (keratin 31)
- FUBP1 (far upstream element binding protein 1)
- ZC2HC1C (zinc finger C2HC-type containing 1C)
- IKBKB (inhibitor of nuclear factor kappa B kinase subunit beta)
- CHD3 (chromodomain helicase DNA binding protein 3)
- SPATA6 (spermatogenesis associated 6)
- COL10A1 (collagen type X alpha 1 chain)
- FXYD3 (FXYD domain containing ion transport regulator 3)
- SRGN (serglycin)
- NGRN (neugrin, neurite outgrowth associated)
- MELK (maternal embryonic leucine zipper kinase)
- MAN2B1 (mannosidase alpha class 2B member 1)
- GRK6 (G protein-coupled receptor kinase 6)
- DSP (desmoplakin)
- GFI1B (growth factor independent 1B transcriptional repressor)
- NFKBIA (NFKB inhibitor alpha)
- CETP (cholesteryl ester transfer protein)
- CD84 (CD84 molecule)
- COL5A1 (collagen type V alpha 1 chain)
- NET1 (neuroepithelial cell transforming 1)
- STAT5B (signal transducer and activator of transcription 5B)
- ATP5MJ (ATP synthase membrane subunit j)
- HSP90B1 (heat shock protein 90 beta family member 1)
- IKBKE (inhibitor of nuclear factor kappa B kinase subunit epsilon)
- CD4 (CD4 molecule)
- APOA1 (apolipoprotein A1)
- BORCS6 (BLOC-1 related complex subunit 6)
- EYA2 (EYA transcriptional coactivator and phosphatase 2)
- CAPN6 (calpain 6)
- ASB1 (ankyrin repeat and SOCS box containing 1)
- ANKRD27 (ankyrin repeat domain 27)
- HSPH1 (heat shock protein family H (Hsp110) member 1)
- NOTCH1 (notch receptor 1)
- H2AC8 (H2A clustered histone 8)
- PRUNE1 (prune exopolyphosphatase 1)
- DBN1 (drebrin 1)
- OXCT1 (3-oxoacid CoA-transferase 1)
- OLFML2B (olfactomedin like 2B)
- CDK16 (cyclin dependent kinase 16)
- NR2E3 (nuclear receptor subfamily 2 group E member 3)
- DEPDC5 (DEP domain containing 5, GATOR1 subcomplex subunit)
- MTHFD2 (methylenetetrahydrofolate dehydrogenase (NADP+ dependent) 2, methenyltetrahydrofolate cyclohydrolase)
- ALDH3B1 (aldehyde dehydrogenase 3 family member B1)
- LSR (lipolysis stimulated lipoprotein receptor)
- RADX (RPA1 related single stranded DNA binding protein, X-linked)
- ALDH6A1 (aldehyde dehydrogenase 6 family member A1)
- HROB (homologous recombination factor with OB-fold)
- ACOT13 (acyl-CoA thioesterase 13)
- NFIB (nuclear factor I B)
- ARAP2 (ArfGAP with RhoGAP domain, ankyrin repeat and PH domain 2)
- RPN1 (ribophorin I)
- APC2 (APC regulator of Wnt signaling pathway 2)
- ELMO1 (engulfment and cell motility 1)
- PSME2 (proteasome activator subunit 2)
- FGF18 (fibroblast growth factor 18)
- GNB3 (G protein subunit beta 3)
- EIF4G1 (eukaryotic translation initiation factor 4 gamma 1)
- COL4A6 (collagen type IV alpha 6 chain)
- TFDP1 (transcription factor Dp-1)
- PTK2 (protein tyrosine kinase 2)
- ARHGEF40 (Rho guanine nucleotide exchange factor 40)
- ITGB5 (integrin subunit beta 5)
- BMP5 (bone morphogenetic protein 5)
- CDH18 (cadherin 18)
- NENF (neudesin neurotrophic factor)
- CR2 (complement C3d receptor 2)
- GPLD1 (glycosylphosphatidylinositol specific phospholipase D1)
- IMPG1 (interphotoreceptor matrix proteoglycan 1)
- CENPA (centromere protein A)
- GTF2A1 (general transcription factor IIA subunit 1)
- ELK4 (ETS transcription factor ELK4)
- COL16A1 (collagen type XVI alpha 1 chain)
- CD47 (CD47 molecule)
- GHR (growth hormone receptor)
- APAF1 (apoptotic peptidase activating factor 1)
- CDKL5 (cyclin dependent kinase like 5)
- CPS1 (carbamoyl-phosphate synthase 1)
- GRN (granulin precursor)
- PTPRC (protein tyrosine phosphatase receptor type C)
- ESRRG (estrogen related receptor gamma)
